# LJP006 HA1E 24H-mitoxantrone-0.12

Organism: Homo sapiens
Source: Enrichr library LINCS L1000 Chem Pert
Set type: genes differentially expressed after treatment with a drug or compound
Resource: https://clue.io/

Up-regulated or higher (163):
ABCB6, ABHD4, ACADVL, ACTA2, ADO, AEN, ALDH7A1, ANKRA2, AREG, ARNT2, ASCC3, ATF3, BAX, BLCAP, BTG2, C1orf116, CAMK2N1, CCDC92, CCND2, CD55, CDKN1A, CEBPB, CES2, CHGB, CHIC2,
CHMP5, CLCA2, COL17A1, COL4A5, COL9A2, CSTA, CXCL13, CXCL14, CYB5R1, DDB2, DDIT3, DES, DGKA, DHRS7, DKK3, DLK1, DSG3, DST, DUSP1, DUSP11, DUSP14, DUSP4, DUSP5, DUSP6, DYRK3,
EPS8L2, EREG, ETV5, FAS, FBN2, FDXR, FEZ1, GADD45A, GALE, GDF15, GPC1, GPR87, GSDME, GSN, GSTT1, HDAC9, HERC6, HLA-C, HMOX1, HSPA4L, HSPB8, IER5, IFI27, IFI44, IFI44L,
IFI6, IL13RA2, IL1A, IL1B, INPP1, INPP5D, IRF9, ISCU, ISG15, KLF5, KRT14, KRT17, KRT5, KRT6A, KRT6B, KRT8, LAMB3, LAMC2, LIMK2, LRPAP1, LY75, MAF, MAFF, MDM2, MICAL2,
MICALL1, MOSPD1, MXRA7, NEAT1, NSG1, NT5E, P4HTM, PDLIM4, PEG3, PERP, PHLDA2, PHLDA3, PI4K2A, PLAU, PLXNB2, PMAIP1, PRKX, PRNP, PTP4A1, PTPRE, RALGDS, RAP1GAP2, RFNG, RIOK3, RPS27L,
RPS6KA1, S100A2, SAT1, SDC1, SEL1L3, SERPINB2, SERPINB5, SESN1, SFN, SHC1, SLC20A1, SLC67A1, SNAI2, SP110, SPATA20, SPRR1B, STOM, TAX1BP3, TBX3, TGFA, TIGAR, TIMP1, TM4SF1, TNFRSF10B, TNNI2,
TOB1, TP53I3, TP63, TRAF3IP2, TRIM14, TRIM2, TRIM22, TSKU, TUBA4A, WSB2, XPC, YBX3, ZMAT3

Down-regulated or lower (133):
- KPNA2 (karyopherin subunit alpha 2)
- ADGRG1 (adhesion G protein-coupled receptor G1)
- CDC25B (cell division cycle 25B)
- KIF20A (kinesin family member 20A)
- CENPF (centromere protein F)
- AURKA (aurora kinase A)
- BGN (biglycan)
- PDLIM5 (PDZ and LIM domain 5)
- CADPS2 (calcium dependent secretion activator 2)
- CDKN3 (cyclin dependent kinase inhibitor 3)
- KIF18B (kinesin family member 18B)
- CIT (citron rho-interacting serine/threonine kinase)
- PSIP1 (PC4 and SRSF1 interacting protein 1)
- CCNF (cyclin F)
- KIF18A (kinesin family member 18A)
- EFEMP1 (EGF-like fibulin extracellular matrix protein 1)
- ASPM (assembly factor for spindle microtubules)
- PRC1 (protein regulator of cytokinesis 1)
- BUB1 (BUB1 mitotic checkpoint serine/threonine kinase)
- CCNB2 (cyclin B2)
- UCHL1 (ubiquitin C-terminal hydrolase L1)
- NRN1 (neuritin 1)
- HJURP (Holliday junction recognition protein)
- KIF14 (kinesin family member 14)
- MAL (mal, T cell differentiation protein (MAL blood group))
- FERMT2 (FERM domain containing kindlin 2)
- MARCKS (myristoylated alanine rich protein kinase C substrate)
- MYC (MYC proto-oncogene, bHLH transcription factor)
- FZD7 (frizzled class receptor 7)
- HNRNPA2B1 (heterogeneous nuclear ribonucleoprotein A2/B1)
- ICAM2 (intercellular adhesion molecule 2)
- CDCA3 (cell division cycle associated 3)
- MT1M (metallothionein 1M)
- PBK (PDZ binding kinase)
- CA12 (carbonic anhydrase 12)
- TRAF5 (TNF receptor associated factor 5)
- CENPE (centromere protein E)
- NUSAP1 (nucleolar and spindle associated protein 1)
- AKAP12 (A-kinase anchoring protein 12)
- MGP (matrix Gla protein)
- TIMP3 (TIMP metallopeptidase inhibitor 3)
- CALB1 (calbindin 1)
- PIMREG (PICALM interacting mitotic regulator)
- CYP1B1 (cytochrome P450 family 1 subfamily B member 1)
- FABP7 (fatty acid binding protein 7)
- COL5A1 (collagen type V alpha 1 chain)
- VCAN (versican)
- SPCS3 (signal peptidase complex subunit 3)
- COLEC12 (collectin subfamily member 12)
- GTSE1 (G2 and S-phase expressed 1)
- SLC26A2 (solute carrier family 26 member 2)
- NEK2 (NIMA related kinase 2)
- NPM1 (nucleophosmin 1)
- ALDH1A1 (aldehyde dehydrogenase 1 family member A1)
- RNF130 (ring finger protein 130)
- UBE2C (ubiquitin conjugating enzyme E2 C)
- LEPR (leptin receptor)
- EIF4B (eukaryotic translation initiation factor 4B)
- HMGB2 (high mobility group box 2)
- LOX (lysyl oxidase)
- NME4 (NME/NM23 nucleoside diphosphate kinase 4)
- PLSCR4 (phospholipid scramblase 4)
- PTGIS (prostaglandin I2 synthase)
- SEPHS1 (selenophosphate synthetase 1)
- LMNB1 (lamin B1)
- CRK (CRK proto-oncogene, adaptor protein)
- TTK (TTK protein kinase)
- LDB2 (LIM domain binding 2)
- TPM4 (tropomyosin 4)
- GPC3 (glypican 3)
- ITGBL1 (integrin subunit beta like 1)
- CXCL12 (C-X-C motif chemokine ligand 12)
- DEPDC1 (DEP domain containing 1)
- CCNB1 (cyclin B1)
- KIF11 (kinesin family member 11)
- EPHB2 (EPH receptor B2)
- ABCC4 (ATP binding cassette subfamily C member 4 (PEL blood group))
- SLC39A8 (solute carrier family 39 member 8)
- AMD1 (adenosylmethionine decarboxylase 1)
- H2AZ2 (H2A.Z variant histone 2)
- ALDH1A2 (aldehyde dehydrogenase 1 family member A2)
- PLK1 (polo like kinase 1)
- BEX1 (brain expressed X-linked 1)
- MMP7 (matrix metallopeptidase 7)
- MKI67 (marker of proliferation Ki-67)
- BIRC5 (baculoviral IAP repeat containing 5)
- CENPA (centromere protein A)
- UBE2S (ubiquitin conjugating enzyme E2 S)
- INSIG1 (insulin induced gene 1)
- CCL2 (C-C motif chemokine ligand 2)
- CKS2 (CDC28 protein kinase regulatory subunit 2)
- ZHX2 (zinc fingers and homeoboxes 2)
- CDC20 (cell division cycle 20)
- GRB14 (growth factor receptor bound protein 14)
- TOP2A (DNA topoisomerase II alpha)
- EDNRB (endothelin receptor type B)
- QPRT (quinolinate phosphoribosyltransferase)
- CDK1 (cyclin dependent kinase 1)
- CEP55 (centrosomal protein 55)
- DLGAP5 (DLG associated protein 5)
- VCAM1 (vascular cell adhesion molecule 1)
- SPC25 (SPC25 component of NDC80 kinetochore complex)
- THAP11 (THAP domain containing 11)
- TFPI (tissue factor pathway inhibitor)
- HMMR (hyaluronan mediated motility receptor)
- CCNA2 (cyclin A2)
- RHOBTB3 (Rho related BTB domain containing 3)
- KIF4A (kinesin family member 4A)
- IGFBP4 (insulin like growth factor binding protein 4)
- KIF23 (kinesin family member 23)
- PSRC1 (proline and serine rich coiled-coil 1)
- OIP5 (Opa interacting protein 5)
- YWHAE (tyrosine 3-monooxygenase/tryptophan 5-monooxygenase activation protein epsilon)
- APOLD1 (apolipoprotein L domain containing 1)
- NR2F2 (nuclear receptor subfamily 2 group F member 2)
- NCAPG (non-SMC condensin I complex subunit G)
- CDH2 (cadherin 2)
- SPTBN1 (spectrin beta, non-erythrocytic 1)
- PTTG1 (PTTG1 regulator of sister chromatid separation, securin)
- THBS1 (thrombospondin 1)
- IGFBP5 (insulin like growth factor binding protein 5)
- LSS (lanosterol synthase)
- APIP (APAF1 interacting protein)
- LXN (latexin)
- PYCR1 (pyrroline-5-carboxylate reductase 1)
- CENPN (centromere protein N)
- VWF (von Willebrand factor)
- CALD1 (caldesmon 1)
- CHRDL1 (chordin like 1)
- AURKB (aurora kinase B)
- EGF (epidermal growth factor)
- TPX2 (TPX2 microtubule nucleation factor)
- RARRES1 (retinoic acid receptor responder 1)
